# SLC38A2

Organism: Homo sapiens
Source: Harmonizome dataset LINCS L1000 CMAP CRISPR Knockout Consensus Signatures
Set type: gene perturbation
Association: gene-gene associations by differential expression of gene A following perturbation of gene B
Measurement: gene expression by L1000 assay

solute carrier family 38, member 2.  (NCBI Entrez Gene Database, 54407)

Increased expression (250):
GAPDH, HOPX, CXCL14, GNAS, MGP, CDC20, GULP1, IMPA2, COL4A3, HBB, FRZB, COL4A5, ANO10, DAPK1, TACSTD2, CTSC, ZDHHC6, DNMT3A, PDZK1IP1, MFAP4, CASP10, QPCT, RAD23B, TARP, SELENOP,
FLRT3, SFTPB, APLP2, GREB1, RPS26, DEFB1, TBL1X, SFTPA2, CHGB, LPAR1, DCLK1, NLRP2, SLC1A1, HSPB8, CDH3, SFRP1, TSPYL5, OLFM4, GSTP1, RNF144A, GOLGA8H, ATP5MG, PRPF4, PRDX2, GAL,
KCNJ16, NUP43, PRKACB, CHEK2, TPD52L1, RAB38, CHRDL1, HS3ST1, ZDHHC11, SCGB1A1, LAPTM4B, HOXC6, LUM, GOLM1, MYBL1, COL4A6, ADO, MSMB, SLC47A1, RBM47, KCNS3, NPTX2, NFIB, MAP7, MALL,
DNMT3B, IL13RA2, CHKB, PRAME, FHL1, PLAGL1, JPT1, BIN1, NPY1R, CXCL12, PPL, SCNN1A, DLK1, ESR1, TFPI2, CPVL, TUBA1A, CRABP1, GPM6B, SLC34A2, ARID4A, PGD, GLS, CSTA, SLPI,
GPC3, SC5D, TIA1, C1orf115, SVIL, ALDH3A2, NMU, THYN1, TFPI, ZBTB20, ESPL1, MOXD1, UCHL1, NDN, ACTA1, CCL18, RPL13, CPB1, TNFSF13B, ANXA6, AURKA, AQP3, GSTT1, MAGED1, SRPX,
PBX1, PPA2, INPP5A, CCNF, CYFIP2, MSRB2, AKAP7, C7, LGALS1, DKK2, TYRP1, LPCAT1, KAZN, PTGDS, CTSG, DACH1, CD40, HPGD, ATP8A1, SFTPC, EEF1A2, ADRA2A, LDB3, PTPN13, CENPU,
ADGRL2, PTGIS, CEACAM6, NIBAN1, WFDC2, MYCN, SIRT3, PDLIM2, ERLIN2, LY6D, LRP2, HEATR1, AZF1, NBL1, SUV39H1, AGBL5, HDDC2, TACC2, EDN3, FAM117A, KIF20A, CKS2, KIF18B, EGFL6, FGFR1,
ADGRG2, GPC4, NR0B1, KIF15, LTA4H, UGP2, IDH2, GNAL, MYL11, ACE2, MKNK2, RBPMS, CENPF, ATRAID, LY75, CYTL1, ARHGEF12, CAMP, SNHG14, NME5, CPS1, ARHGAP6, CST6, LANCL1, NELFCD,
NBEA, PAIP2B, TOP1, CD52, EPN2, AGR2, RNF167, ATP5MC2, RETREG1, RPS4Y1, FTO, EXO1, GUSBP3, SLC15A2, PFDN5, BLM, GANAB, DLD, ST14, TBC1D31, CCN5, TACC3, HCP5, PDZRN3, BRCA1,
FAM111A, TTC19, RYR1, ACP5, RPL26, COCH, ESD, PLN, SLC6A8, TMX4, KLHL41, NDNF, SFTPD, ZNF589, NINL, PAN2, METTL9, IFT52, SVEP1, FMO2, CRIP1, POMZP3, RBM26, ACAD8, ASF1B

Decreased expression (250):
JMJD6, TIMM22, FTH1, CXCL10, SNAI2, DSP, GLUL, SLC39A14, AREG, RGCC, CHI3L1, LGALS4, GPX2, MMP1, RGS4, POLG2, ANXA1, SPRY2, BIK, CD163, TIMP3, INHBA, PLAT, GBP1, ITGA6,
AZGP1, CA2, C1QB, CD14, CEMIP, FOXD1, ITGB4, TM9SF3, SOX9, KRT23, COMP, GRAMD2B, CIAO3, MAFF, MMP12, KRT14, IFI44L, FCER1G, HMGCS2, RUNX1, GADD45A, FCGBP, CX3CR1, COL5A1, S100A8,
RBM34, TMEM176B, ID3, IFRD2, SLC25A32, MRPS30, ISG15, PODXL, C1QA, IFIT1, EMP1, RCAN1, ENO2, S100A9, TRIB2, PCK1, MT1X, ACTN1, SLC1A3, ACKR3, RHOBTB3, COL11A1, CTSB, GALNT10, NDRG1,
CYBB, NT5E, PITX3, CD9, ENC1, MYOF, IRF7, MCTP1, GBP2, GOLT1B, GARRE1, VSIG4, IFIT3, HSPA2, TMEM14A, PHLDA1, CYP27B1, DACT1, HPR, MMP10, ALCAM, ITPKB, JUNB, PRKCA, AEBP1,
ADAM9, DOK5, SLC35D1, CSF2RB, CAMK2N1, EFNB2, PUF60, YRDC, VEGFA, FYB1, MBD1, MED1, STK38L, PMP2, CLEC2B, CSF1R, SLC2A1, TLR2, OSBPL3, LRRC15, SAMSN1, LAMB3, NNMT, NAT1, APOC2,
LOXL2, ERAP1, LAPTM5, THBS1, MARCHF3, MXRA7, XAF1, PLAUR, KCNN4, TMEM176A, SLC7A11, FABP1, GOLIM4, SMAD7, GAB2, RAI14, PHLDA2, PLXNA1, IL7, DIPK1A, AUTS2, CTSZ, HTRA1, HBEGF, FPR1,
AZIN1, LIMK2, LEF1, BEX1, KCTD12, GRB7, TFRC, HAMP, PTPRE, PMAIP1, EVI2A, CEL, KRAS, TLR4, CCN2, LOX, DAAM1, TPM4, CDK14, AQP9, GJA1, GASK1B, IFI16, ZYX, NPAS2,
TNFRSF12A, SATB2, TRIM29, GBE1, KLF5, SFRP4, SPRY1, CYP1A1, SCO2, ENOPH1, ADORA2B, S1PR1, H2BC5, TYMP, CMAHP, C3AR1, ATP13A3, GAS6, WSB2, BRD2, FXYD5, GATA6, IFI44, VTN, DNAJA1,
RGS16, SULF1, SLC7A5, S100P, SYNGR3, CD36, GBA1LP, PFKFB3, BCL2A1, CSF1, KLF9, ALOX5AP, PLS3, RGS1, TPST2, IL15RA, IFNAR1, FNDC3B, KCNAB2, PTGS2, ITGAM, NR1H2, ZNF91, CEBPB, PLPP3,
SAMD4A, H1-2, MMP13, TGFB1, MYH9, BCL3, CNN3, H2BC12, CCNA2, PSMD10, SGK1, SMAD6, MMP9, EREG, FLOT1, AVIL, COL5A2, COTL1, SLC39A6, SOX13, SNCA, LMNA, YTHDF1, LRRC32, P4HA1

Link: https://ncbi.nlm.nih.gov/gene/54407
